BAK1
Homo sapiens, Harmonizome dataset CM4AI KOLF21J CRISPRi Gene Perturbation Atlas

BCL2-antagonist/killer 1. The protein encoded by this gene belongs to the BCL2 protein family. BCL2 family members form oligomers or heterodimers and act as anti- or pro-apoptotic regulators that are involved in a wide variety of cellular activities. This protein localizes to mitochondria, and functions to induce apoptosis. It interacts with and accelerates the opening of the mitochondrial voltage-dependent anion channel, which leads to a loss in membrane potential and the release of cytochrome c. This protein also interacts with the tumor suppressor P53 after exposure to cell stress. [provided by RefSeq, Jul 2008] (NCBI Entrez Gene Database, 578)

Set type: gene perturbation
Association: gene-gene perturbation associations by differential expression of gene A following perturbation of gene B
Measurement: gene expression by RNA-seq

Increased expression (216):
NDRG1, AKR1C2, PGAM4, CD160, GLYAT, HORMAD1, TCHH, OR10A2, ZNF560, KCNJ1, TMEM176A, PPBP, CABP4, LAPTM5, UPK3B, LURAP1L, RASL10A, CLEC12B, ADGRE1, SERPINA11, HEATR9, SPINK7, FETUB, SSMEM1, SLC28A3,
CLEC5A, NPIPA7, LRRC63, TMCO5A, HLA-DRB5, IL2RB, ATOH1, SPX, TBC1D3L, LCN12, OR1L6, RSPO3, ASPA, GIMAP4, CA6, C12orf71, RFPL3, OTUD6A, GUCY2D, PTGER4, ANXA2R, OR9H1, GUCY1B1, STING1, PTH1R,
GBP4, GPX6, RAX2, CYP21A2, TRPC7, BNC1, CABCOCO1, CCDC190, CFAP206, SPATA31G1, SPMIP1, SPATA31H1, MDFIC2, GREP1, GLYATL1B, CLEC20A, CCDC197, PPDPFL, PKD2L1, SMLR1, BHLHA9, RTF1, UROC1, LDHAL6B, ANXA10,
DSG1, NXPE2, PCDHA2, TBX20, GDF10, INSRR, EXOC3L1, SAG, ASB5, MYL10, MAGIX, TBX10, CSAG2, OR10AG1, STARD6, SAA1, GPR4, OR8H1, C11orf91, HSPA1L, PRM1, WFDC9, PLET1, PKDREJ, SLC6A12,
CLEC4E, CAGE1, RSPH10B2, UBQLNL, ORM2, TESPA1, CPO, ESAM, FBXO39, NOG, OXGR1, EDN1, CSTA, POF1B, C2CD4A, GPR119, NCR3, SLC38A3, SLC25A34, CLEC18B, SYT5, GJC2, SRD5A2, BTG4, SLC36A2,
OTOP2, TP63, PIP, VWA3B, ISL1, FNDC9, ZNF843, ART1, KLK3, HK3, ITGB3, AMN, GOLGA8J, CHTF8, GREM1, TEX38, POU3F2, TMPRSS13, SCN3A, PATE2, NNMT, LRRC31, SNTN, ADRA1B, GPBAR1,
PTGDR, TMIGD2, ZMYND15, WFDC11, CD22, ABRA, MROH2A, MMP13, PSMA8, PGM5, PADI1, APOL3, ZNF879, IGFLR1, EMILIN2, CORO1A, FGD4, LIPK, ARHGEF9, ZNF443, SLC12A8, SHOC2, GNL2, EZR, METTL4,
LDB2, TMEM128, PTGS1, ENTPD2, WDR11, ZNF182, FARSA, NUDT2, ATXN2L, PHLDB1, FBXL20, GSAP, ARID3A, RMDN3, TRPM1, SAMD5, METTL2B, FER1L6, SMCO2, NTSR1, FGF16, NYX, B4GALT1, ASMT, CCNA2,
TRMT44, YDJC, BAZ2B, UFM1, TP53, POC5, CPNE2, URM1, TSPAN11, SS18L1, CDC42BPA, POLR3GL, NT5C3A, CHD9NB, ZNHIT6, KIF16B

Decreased expression (114):
- TNFRSF1B (TNF receptor superfamily member 1B)
- UQCRHL (ubiquinol-cytochrome c reductase hinge protein like)
- C1orf141 (chromosome 1 open reading frame 141)
- GMFG (glia maturation factor gamma)
- CSNK2A3 (casein kinase 2 alpha 3)
- TLDC2 (TBC/LysM-associated domain containing 2)
- CXCL14 (C-X-C motif chemokine ligand 14)
- RASD1 (ras related dexamethasone induced 1)
- AMDHD1 (amidohydrolase domain containing 1)
- FOXO4 (forkhead box O4)
- MANSC4 (MANSC domain containing 4)
- LY6S (lymphocyte antigen 6 family member S)
- PKP1 (plakophilin 1)
- RAB15 (RAB15, member RAS oncogene family)
- IRF8 (interferon regulatory factor 8)
- PCDHA5 (protocadherin alpha 5)
- RNASE4 (ribonuclease A family member 4)
- IZUMO1 (izumo sperm-oocyte fusion 1)
- IAPP (islet amyloid polypeptide)
- ACTG2 (actin gamma 2, smooth muscle)
- C1QTNF2 (C1q and TNF related 2)
- NXPH3 (neurexophilin 3)
- LTB4R2 (leukotriene B4 receptor 2)
- KLF2 (KLF transcription factor 2)
- CTSO (cathepsin O)
- CDH23 (cadherin related 23)
- H4C14 (H4 clustered histone 14)
- VWA3A (von Willebrand factor A domain containing 3A)
- GDPD4 (glycerophosphodiester phosphodiesterase domain containing 4)
- REELD1 (reeler domain containing 1)
- ESPNL (espin like)
- SERPINB4 (serpin family B member 4)
- SMIM38 (small integral membrane protein 38)
- CSP2 (CS pseudogene 2)
- CFAP65 (cilia and flagella associated protein 65)
- MGP (matrix Gla protein)
- IL9R (interleukin 9 receptor)
- CXCR2 (C-X-C motif chemokine receptor 2)
- MUC16 (mucin 16, cell surface associated)
- ZNF688 (zinc finger protein 688)
- MYH2 (myosin heavy chain 2)
- ZSCAN22 (zinc finger and SCAN domain containing 22)
- NAA50 (N-alpha-acetyltransferase 50, NatE catalytic subunit)
- HPS3 (HPS3 biogenesis of lysosomal organelles complex 2 subunit 1)
- MARK2 (microtubule affinity regulating kinase 2)
- SPDYE3 (speedy/RINGO cell cycle regulator family member E3)
- SLCO1B1 (solute carrier organic anion transporter family member 1B1)
- FKBP2 (FKBP prolyl isomerase 2)
- VASN (vasorin)
- ACSL4 (acyl-CoA synthetase long chain family member 4)
- CCDC180 (coiled-coil domain containing 180)
- CLDN20 (claudin 20)
- NKAIN1 (sodium/potassium transporting ATPase interacting 1)
- MIOS (meiosis regulator for oocyte development)
- ANKRD13D (ankyrin repeat domain 13D)
- TTYH3 (tweety family member 3)
- MRPL37 (mitochondrial ribosomal protein L37)
- THBS3 (thrombospondin 3)
- RELL1 (RELT like 1)
- RTTN (rotatin)
- GPRASP1 (G protein-coupled receptor associated sorting protein 1)
- MAPK8IP2 (mitogen-activated protein kinase 8 interacting protein 2)
- KCNAB2 (potassium voltage-gated channel subfamily A regulatory beta subunit 2)
- CHTF18 (chromosome transmission fidelity factor 18)
- CCL2 (C-C motif chemokine ligand 2)
- SPTB (spectrin beta, erythrocytic)
- PCDHB14 (protocadherin beta 14)
- MYL3 (myosin light chain 3)
- TRA2B (transformer 2 beta homolog)
- SFMBT2 (Scm like with four mbt domains 2)
- HDDC2 (HD domain containing 2)
- C5orf47 (chromosome 5 open reading frame 47)
- CLNS1A (chloride nucleotide-sensitive channel 1A)
- MTFP1 (mitochondrial fission process 1)
- RASGEF1C (RasGEF domain family member 1C)
- CLASP1 (cytoplasmic linker associated protein 1)
- BAK1 (BCL2 antagonist/killer 1)
- SLC25A11 (solute carrier family 25 member 11)
- CSK (C-terminal Src kinase)
- GBA1 (glucosylceramidase beta 1)
- ATOSB (atos homolog B)
- ELN (elastin)
- TRPM2 (transient receptor potential cation channel subfamily M member 2)
- AKIRIN1 (akirin 1)
- ACACA (acetyl-CoA carboxylase alpha)
- MAPDA (N6-Methyl-AMP deaminase)
- VSTM2L (V-set and transmembrane domain containing 2 like)
- TGM1 (transglutaminase 1)
- OR2A12 (olfactory receptor family 2 subfamily A member 12)
- FAM186B (family with sequence similarity 186 member B)
- NADK (NAD kinase)
- RDH12 (retinol dehydrogenase 12)
- ATPSCKMT (ATP synthase c subunit lysine N-methyltransferase)
- INPPL1 (inositol polyphosphate phosphatase like 1)
- ROR1 (ROR family WNT receptor 1)
- SFSWAP (splicing factor SWAP)
- SNAP91 (synaptosome associated protein 91)
- WDR13 (WD repeat domain 13)
- ARRDC3 (arrestin domain containing 3)
- NIPA2 (NIPA magnesium transporter 2)
- RGP1 (RGP1 partner of RAB6A GEF complex)
- WASHC2C (WASH complex subunit 2C)
- STIMATE (STIM activating enhancer)
- CFAP70 (cilia and flagella associated protein 70)
- DPH6 (diphthamine biosynthesis 6)
- SLC35E4 (solute carrier family 35 member E4)
- PPFIA4 (PPFI scaffold protein A4)
- PTK7 (protein tyrosine kinase 7 (inactive))
- DPP10 (dipeptidyl peptidase like 10)
- RABL6 (RAB, member RAS oncogene family like 6)
- SRCAP (Snf2 related CREBBP activator protein)
- NUP155 (nucleoporin 155)
- SMIM10L1 (small integral membrane protein 10 like 1)
- PHLPP1 (PH domain and leucine rich repeat protein phosphatase 1)
